# Lacidipine-14 mg/kg in Corn Oil-Rat-Heart-1d

Organism: Rattus norvegicus
Source: Enrichr library DrugMatrix
Set type: genes differentially expressed in rat or human cells and tissues after a compound
Resource: https://ntp.niehs.nih.gov/drugmatrix/

Up-regulated or higher (305):
Prdx2, Timp2, Trak2, Acadvl, Gsta2, Tuba1b, Dpagt1, Cavin3, Npm1, Map1a, Rps3a, Nisch, Ppp1ca, Tprg1l, Mcrip2, Map2k5, Podxl, Zfp418, Ostf1, Schip1, Ldhb, Hspb8, Nudt4, RT1-Da, Tyrobp,
Hspa8, Cspg4, Ubqln4, Rpl39, Rpl29, Itm2c, Mybpc3, Pnp, Myl3, Tagln2, Ubqln1, Rpl6, Cryab, Eif4a1, P4hb, Cd63, Lgals3, Sec11a, Myh9, Esam, Lmod2, Ipo7, Sertad1, Scmh1, Smad5,
Adra2b, Macrod1, Nedd4, Serpinh1, Col6a1, Aoc3, Ehd2, Manf, Ccng1, Ada, Rhot1, Ndufs7, Tubb5, Flna, Rhcg, Myadm, Tmed9, Ccn2, Ccl2, Uqcrh, Coq7, Inha, Ece1, Chd4, Fgf9,
Pts, Slc25a3, Trim28, Col6a3, Sparc, Sptbn1, Zfp36l2, Cabs1, Pkp2, Dynll1, Copz1, C1qc, Nipsnap1, Isca2, Txn1, Arap1, Hcfc1r1, Mif, Hdac7, Brd2, Selenom, Sox18, Ilk, Mfge8, Phospho1,
Nupr1, LOC120101643, Fam111a, Arhgdib, Pls3, Kcna2, Ttn, Tpm2, Mfap5, Psma4, Calm3, Tnfrsf12a, C1qb, Rtn1, Mgp, Cox5a, Katnbl1, Col4a1, Npc2, Lig1, Ypel3, Mxd4, P4ha2, Ldha, Rps10,
Tnc, Obscn, Scp2, Prxl2b, Ndufb8, Shank3, Kdelr1, Mrps5, Postn, Anxa1, Rrad, Cotl1, Sdhb, Dennd5a, Adam15, Lrp1, Lsm8, Ppa1, Csrp3, Phlda3, Atp5mf, Capg, Slc7a9, Asic3, Itgb1,
Hadhb, Bckdhb, Lgals3bp, Hspa5, Dram2, Rhoc, Rps19, Lyz2, Lcp1, Rangrf, Samm50, Psmd11, Niban2, Carhsp1, Ybx1, Eln, Numa1, Adgre5, Plod2, Col1a1, Psmb7, Rpl32, Clic5, Anapc2, Cox17,
Lsp1, Fh, Fhl1, Trim72, Lgals1, Adra1b, Rasa3, Sumo3, Tnfsf12, Cd36, Fbxw11, Babam1, Higd2a, Psmb10, Prdx1, Desi2, Puf60, Mtor, Rpl23, Cuta, Akr1a1, Rpl10a, Fam120a, Sult1e1, Tpm4,
Srm, Ankrd9, Arhgef7, Rpl10, Ndufs2, Folr1, Usf2, Klf4, Prph, Tmed10, Id1, Grpel1, Ucp2, Serping1, Tpm1, Hip1, Trir, Golga4, Loxl1, Hmox1, Sycn, Uso1, Stat3, Col5a1, C1qa,
Kcnk3, Rpl12, Ppp1r18, Sae1, Gda, Mrpl18, Ltbp4, Tnni3, Gpx3, Plec, Ran, Tns1, Spcs3, Acta2, Cnp, Cope, Pabir1, Scn7a, Rps17, Gnb1, Numb, Pth2r, Psmd4, Baz1b, Anxa5,
Septin2, Fkbp1a, Arhgap21, Cfl1, Gatad2b, Rps6, Nedd8, Tmem256, Rai14, Rab11a, Gng8, Eef1b2, S100a4, Tsc22d1, Nnt, Dnajc3, Lamtor1, Csrp1, Ctdsp1, Cep85, Dus1l, Slpi, Tln1, Psmb3, RGD1561181,
Hspb6, Cxcl11, Vwf, Pcolce, Bsg, Loxl2, Alpk3, Wbp2, Tmem212, Nptxr, Tmed2, Rps11, Cggbp1, Tmem50a, Col2a1, Clu, Slc4a3, Slc16a1, Tagln, Furin, Sdf2l1, Atp5f1a, Stmp1, Vamp5, Nrbp2,
Txnip, Id3, Vim, Fth1, Tgm2

Down-regulated or lower (295):
Acaa2, Acadl, Acadm, Acat1, Acot13, Acsl1, Actn2, Actr10, Acy1, Acyp1, Adamtsl4, Adora3, Adprhl1, Adsl, Auh, Akr1b1, Alas1, Alas2, Aldh6a1, Alkbh3, Ankmy2, Ankrd10, Ankrd13c, Anp32e, Apln,
Araf, Arf4, Arid2, Arl2bp, Arl6ip5, Arl8b, Atp1b1, Atp5f1c, Atp5mc2, Atp5mc3, Atp5po, Baat, Babam2, Bag3, Bckdk, Bfar, Bpnt1, Bri3, Btbd1, Btf3, Bzw2, C1qbp, Ca14, Calm2, Card19,
Casq2, Cav1, Ccdc141, Ccnd2, Ccni, Ccz1, Cd74, Cdc42, Cfap20, Chpt1, Chst10, Churc1, Ciao2b, Cidea, Cisd1, Ckm, Clpx, Cnn3, Cops2, Cops4, Coq3, Cox10, Cox18, Cox7b, Cox8b,
Cpt1b, Cpt2, Cs, Csde1, Cul3, Cycs, Dcn, Ddit4l, Ddx24, Ddx50, Ddx6, Decr1, Depp1, Dhrs11, Dhrs7c, Dlat, Dnaja2, Dnajc15, Doc2g, Dusp7, Dync1i2, Dynlt3, Dyrk2, Echs1, Efr3a,
Egln1, Egln3, Ehd4, Eif2b4, Fabp4, Fblim1, Fhl2, Fundc1, Gbe1, Gfm1, Gja1, Glod5, Glul, Gspt1, Gtf2h5, Hadh, Hbs1l, Hdip1, Hhatl, Hibadh, Hk1, Hprt1, Hrc, Hrg, Hspe1,
Htra3, Ibsp, Idh3g, Igfbp5, Immt, Inhbe, Inpp5a, Kcnj8, Kgd4, Kiaa1191, Klc1, Lage3, Lamb2, Lamtor2, Ldb3, Ldhal1, LOC120102456, LOC690109, Lrpprc, Lrrc4b, Ltap1, Lynx1, Marchf6, Mcee, Mdh1,
Mdh2, Mfn2, Mgat3, Micos10, Mlip, Mmp2, Mpc1, Mrfap1, Mrpl11, Mrpl16, Mrpl27, Mrpl28, Mrpl41, Mrpl43, Mrps23, Mrps30, Mrps33, Mrps35, Mrps7, Mrps9, Mterf4, Mtmr2, Mtx2, Mylk3, Mypn,
Napa, Ndufb10, Ndufb11, Ndufb5, Ndufb7, Ndufs6, Nexn, Nfib, Ngdn, Nlgn2, Nme2, Nrep, Ola1, Pacc1, Pacsin3, Palm2akap2, Park7, Pcbp1, Pde4dip, Pdk2, Pdk4, Pdlim3, Pdp1, Pecr, Penk,
Pfkm, Pgap6, Pgk1, Pgp, Phb2, Pklr, Pln, Plpbp, Plpp3, Plpp7, Pmpca, Pnpla2, Popdc2, Ppargc1a, Ppp1cb, Ppp1r14c, Ppp1r3c, Ppp4r3a, Psma6, Ptgr2, Ptpn11, Qki, Rbm18, Rbm39, Rbpms2,
Rcan2, RGD1561117, Rnase4, Rnf130, Rps8, Rtl8a, S100a16, Sdcbp, Sdhd, Secisbp2l, Selenop, Selenow, Serbp1, Serf2, Sert1, Sh3bgr, Slc12a7, Slc2a4, Smap2, Snrnp27, Snw1, Sod1, Sod2, Sorbs1, Sparcl1,
St3gal6, Stau2, Sub1, Sulf2, Swi5, Sypl1, Tacr1, Tcf4, Tfrc, Timm10, Timm21, Timm23, Tle5, Tmcc2, Tmem126a, Tmem38a, Tmem65, Tmod1, Tnni3k, Tomm22, Trappc13, Trim35, Tsc22d4, Tsen34, Tspan12,
Tspan3, Ttc1, Uba2, Ube2j2, Ubl3, Ugp2, Uqcrc2, Urod, Use1, Usp14, Vdac2, Vdac3, Vegfa, Vps51, Wdr1, Ybx3, Ywhah, Zc3h15-ps3, Zeb1, Zfand6
